Organism: Homo sapiens
Source: Enrichr library LINCS L1000 Chem Pert
Set type: genes differentially expressed after treatment with a drug or compound
Resource: https://clue.io/

Up-regulated or higher (130):
AAK1, ABCA5, ABCA6, ABCF2, ACSBG1, ADCYAP1, ADGRL4, AMDHD2, ANKRD10, ANP32A, AP2S1, APEH, AQP1, ARHGAP28, ARHGAP33, ARHGAP35, ARHGEF17, ASIC2, ATP11A, ATP1A1, ATP2B1, ATRX, ATXN10, AURKA, BAG3,
BAG4, BAIAP2, BAP1, BEND5, C1QA, CA4, CAPN10, CARMIL1, CCDC15, CCDC59, CCKBR, CCL18, CCND2, CD24, CD44, CDC14B, CENPF, CENPS, CEP104, CEP85, CERS4, CETN1, CHD8, CISD1, CLDN7,
CLU, CNOT7, COPZ2, CRHR1, CRHR2, CROCCP3, CSF2RA, CSTF2T, CXCR5, CYB561, CYTH1, DCAF11, DDX28, DHRS7, ECH1, EI24, ELAC2, ELF5, EMC7, EN1, ENPP1, EZH2, FAM149B1, FGF5, FGF6,
FMO2, FUT6, G3BP1, GALNS, GLP2R, GPR107, GZMA, H2BC4, HBB, HDAC6, HNF4G, HNRNPH2, HOMER2, HTR5A, HUNK, IFNA2, INHBE, JPT2, KCNF1, KIF2C, LOC100287483, MAOB, MAP2K5, MIA2, MOG,
MPC2, MTCL1, NOS3, NOX4, NPC1, NPR2, NPRL3, OXSR1, P2RY13, PAN2, PHKB, POLR1C, PPP1CA, PSMD9, RAB3GAP2, RAD50, REG1CP, RENBP, SLC5A6, SYK, TAF1A, TBC1D1, TERF2IP, TRIM13, UBQLN2,
UTP14A, WSB1, XPNPEP1, ZC3H7B, ZWILCH

Down-regulated or lower (106):
- HFE (homeostatic iron regulator)
- FOXO4 (forkhead box O4)
- ERC2-IT1 (ERC2 intronic transcript 1)
- TOMM70 (translocase of outer mitochondrial membrane 70)
- SLC29A1 (solute carrier family 29 member 1 (Augustine blood group))
- SOD2 (superoxide dismutase 2)
- CMAS (cytidine monophosphate N-acetylneuraminic acid synthetase)
- HSPH1 (heat shock protein family H (Hsp110) member 1)
- PRX (periaxin)
- LYRM1 (LYR motif containing 1)
- CRK (CRK proto-oncogene, adaptor protein)
- DICER1 (dicer 1, ribonuclease III)
- GZMK (granzyme K)
- KCNK7 (potassium two pore domain channel subfamily K member 7)
- DDX47 (DEAD-box helicase 47)
- CRTC3 (CREB regulated transcription coactivator 3)
- SLC22A1 (solute carrier family 22 member 1)
- PAK6 (p21 (RAC1) activated kinase 6)
- COG7 (component of oligomeric golgi complex 7)
- COPB2 (coat protein complex I subunit beta 2)
- SERPINB13 (serpin family B member 13)
- GPR161 (G protein-coupled receptor 161)
- GALR2 (galanin receptor 2)
- ADO (2-aminoethanethiol dioxygenase)
- ASF1A (anti-silencing function 1A histone chaperone)
- NOSIP (nitric oxide synthase interacting protein)
- NR3C1 (nuclear receptor subfamily 3 group C member 1)
- GDI2 (GDP dissociation inhibitor 2)
- CRISP3 (cysteine rich secretory protein 3)
- C19orf53 (chromosome 19 open reading frame 53)
- FBXO11 (F-box protein 11)
- DNAI2 (dynein axonemal intermediate chain 2)
- HECA (HECA ribonucleoprotein granule regulator)
- AP3S2 (adaptor related protein complex 3 subunit sigma 2)
- PYY (peptide YY)
- CASP3 (caspase 3)
- KDSR (3-ketodihydrosphingosine reductase)
- SRC (SRC proto-oncogene, non-receptor tyrosine kinase)
- SPPL2B (signal peptide peptidase like 2B)
- AMZ2 (archaelysin family metallopeptidase 2)
- OGT (O-linked N-acetylglucosamine (GlcNAc) transferase)
- DIAPH1 (diaphanous related formin 1)
- GATA3 (GATA binding protein 3)
- CHD3 (chromodomain helicase DNA binding protein 3)
- CRYZ (crystallin zeta)
- PLXDC1 (plexin domain containing 1)
- BNC2 (basonuclin zinc finger protein 2)
- NGRN (neugrin, neurite outgrowth associated)
- TMEM258 (transmembrane protein 258)
- HEBP1 (heme binding protein 1)
- EML3 (EMAP like 3)
- SIKE1 (suppressor of IKBKE 1)
- APOOL (apolipoprotein O like)
- ANKMY1 (ankyrin repeat and MYND domain containing 1)
- RPL39L (ribosomal protein L39 like)
- ELK4 (ETS transcription factor ELK4)
- VCAN (versican)
- CHRNA2 (cholinergic receptor nicotinic alpha 2 subunit)
- CD4 (CD4 molecule)
- CDHR1 (cadherin related family member 1)
- CENPC (centromere protein C)
- AKR1C3 (aldo-keto reductase family 1 member C3)
- PIK3R3 (phosphoinositide-3-kinase regulatory subunit 3)
- DPM3 (dolichyl-phosphate mannosyltransferase subunit 3, regulatory)
- MELK (maternal embryonic leucine zipper kinase)
- COX7A2 (cytochrome c oxidase subunit 7A2)
- HSPA13 (heat shock protein family A (Hsp70) member 13)
- HYOU1 (hypoxia up-regulated 1)
- SSTR3 (somatostatin receptor 3)
- DSP (desmoplakin)
- PTK2B (protein tyrosine kinase 2 beta)
- HLTF (helicase like transcription factor)
- ATF7IP (activating transcription factor 7 interacting protein)
- PTPRK (protein tyrosine phosphatase receptor type K)
- CYP3A4 (cytochrome P450 family 3 subfamily A member 4)
- CBLB (Cbl proto-oncogene B)
- ALDOB (aldolase, fructose-bisphosphate B)
- INAVA (innate immunity activator)
- GPER1 (G protein-coupled estrogen receptor 1)
- RREB1 (ras responsive element binding protein 1)
- GABRR2 (gamma-aminobutyric acid type A receptor subunit rho2)
- GFI1B (growth factor independent 1B transcriptional repressor)
- KPNA6 (karyopherin subunit alpha 6)
- CSN3 (casein kappa)
- EZR (ezrin)
- DDX27 (DEAD-box helicase 27)
- BMP7 (bone morphogenetic protein 7)
- CACFD1 (calcium channel flower domain containing 1)
- ANO2 (anoctamin 2)
- DOCK6 (dedicator of cytokinesis 6)
- NT5DC2 (5'-nucleotidase domain containing 2)
- BRD4 (bromodomain containing 4)
- SPINK2 (serine peptidase inhibitor Kazal type 2)
- HLF (HLF transcription factor, PAR bZIP family member)
- FAM135A (family with sequence similarity 135 member A)
- SLC30A10 (solute carrier family 30 member 10)
- POP5 (POP5 ribonuclease P/MRP subunit)
- CRY2 (cryptochrome circadian regulator 2)
- EVA1B (eva-1 homolog B)
- RFX1 (regulatory factor X1)
- PLXNA1 (plexin A1)
- SLC38A7 (solute carrier family 38 member 7)
- CTSD (cathepsin D)
- MYDGF (myeloid derived growth factor)
- DKC1 (dyskerin pseudouridine synthase 1)
- ACYP2 (acylphosphatase 2)

Gene list: CPC017 A549 6H-cycloheximide-10.0
